SPINT1
Homo sapiens, CM4AI KOLF21J CRISPRi Gene Perturbation Atlas, Harmonizome

Up-regulated genes (237):
ABCC9, ACKR1, ADAD1, ADGRA1, ADGRE1, ADTRP, AGAP2, AK1, ALOX15B, ALOX5AP, AMBN, AMDHD1, AMN, AMY1A, ANKRD22, ANKS6, APOA1, APOBEC1, APOC2, AQP6, AQP7, ARMCX5, ARRB2, ARSI, ASCL1,
ATOH1, ATP6V0D2, BHLHE22, BMP3, C11orf87, C12orf75, C13orf46, C2CD4B, C7orf33, CALHM1, CALR3, CAMK2A, CAMK2B, CATSPER3, CCDC152, CCDC171, CCDC190, CCDC9, CCNB3, CDCP2, CEACAM20, CEACAM8, CER1, CERKL, CFAP184,
CFAP206, CIMAP1B, CLIP4, CMTR1, CNTF, CPB1, CRISP1, CTNNA2, CTSS, CX3CR1, CXorf65, CYP3A43, DDN, DDX1, DERPC, DHX34, DLK2, DMRT1, DNAJC22, DRC1, DRD2, DYNAP, ENC1, EPHB3, EPPIN,
ERVV-1, F5, FAIM2, FAM117B, FAM222A, FGFBP3, FRRS1L, FSHR, FTCDNL1, GABRD, GOLGA7B, GOLGA8R, GPR142, GPR52, GPR75, GRAPL, GRB10, GSDMC, H3C3, HADHA, HEATR1, HEATR9, HHLA2, HPR, IGFBP7,
IL26, IL37, INTS2, JAZF1, JDP2, KCNA5, KCNE1, KCTD4, KIF4B, KISS1R, LANCL3, LILRA4, LIPH, LKAAEAR1, LRCH3, LRRC56, LY6S, LYL1, LYSMD3, MAB21L1, MAGED4, MAJIN, MAN1A2, MEPE, MFHAS1,
MILR1, MOS, MS4A4A, MTCL3, MUC20, MUCL1, MYO1A, NAGA, NFATC3, NFE2L2, NPIPA8, NRG3, NT5C1B, NUDT12, NXNL2, OASL, OLFM1, OR2A1, OR8A1, PACSIN1, PCSK4, PDCD2L, PDF, PDGFRL, PDZRN3,
PEG10, PGA5, PHACTR3, PIP4P2, PKD2L1, PLA2G12B, PLEKHA4, PMP2, PNPT1, PRDM12, PRG4, PRR35, PTDSS1, PTHLH, PURA, PVRIG, PYDC1, RAB44, RAB6C, RAD51AP2, RAMP1, RBPMS2, RD3, RGS13, RIPK3,
RNF183, ROPN1B, RP1, RRAD, SCEL, SEC62, SIGLEC11, SLAMF1, SLC22A10, SLC5A7, SLC6A2, SLC6A20, SLC7A9, SMIM10L2A, SP7, SPDYE8, SPZ1, SRL, SST, SUPT6H, SYCP1, SYNE3, TAF7L, TAS2R46, TAS2R5,
TBC1D3B, TBPL2, TCF21, TH, TLR1, TMEM235, TMEM52B, TNFRSF10A, TNFSF13, TPPP, TRAPPC9, TREX2, TRIM7, TRPV3, TYR, UBN2, UBXN10, USP14, UTS2, VEPH1, VSX2, VTN, VWA5B2, WDR62, XKR6,
ZAP70, ZBTB37, ZC3H18, ZDHHC16, ZMYND8, ZNF202, ZNF273, ZNF485, ZNF699, ZNF705D, ZNF726, ZNF80
